# CPC006 HA1E 24H-tgx-115-160.0

Organism: Homo sapiens
Source: Enrichr library LINCS L1000 Chem Pert
Set type: genes differentially expressed after treatment with a drug or compound
Resource: https://clue.io/

Up-regulated or higher (96):
- ADRA1D (adrenoceptor alpha 1D)
- ADRM1 (ADRM1 26S proteasome ubiquitin receptor)
- ALDH1A3 (aldehyde dehydrogenase 1 family member A3)
- ALDH3A1 (aldehyde dehydrogenase 3 family member A1)
- ALDOB (aldolase, fructose-bisphosphate B)
- ALG12 (ALG12 alpha-1,6-mannosyltransferase)
- ALG8 (ALG8 alpha-1,3-glucosyltransferase)
- ALOX5AP (arachidonate 5-lipoxygenase activating protein)
- AMHR2 (anti-Mullerian hormone receptor type 2)
- APAF1 (apoptotic peptidase activating factor 1)
- APOE (apolipoprotein E)
- ATF2 (activating transcription factor 2)
- ATXN2L (ataxin 2 like)
- B9D2 (B9 domain containing 2)
- BCL2L10 (BCL2 like 10)
- BHLHE40 (basic helix-loop-helix family member e40)
- BTN3A2 (butyrophilin subfamily 3 member A2)
- CA4 (carbonic anhydrase 4)
- CACNA1I (calcium voltage-gated channel subunit alpha1 I)
- CAPN10 (calpain 10)
- CASP6 (caspase 6)
- CAV2 (caveolin 2)
- CD209 (CD209 molecule)
- CD52 (CD52 molecule)
- CDC25C (cell division cycle 25C)
- CEP57 (centrosomal protein 57)
- CLASP2 (cytoplasmic linker associated protein 2)
- CLN8 (CLN8 transmembrane ER and ERGIC protein)
- COMMD4 (COMM domain containing 4)
- CPOX (coproporphyrinogen oxidase)
- CXCR5 (C-X-C motif chemokine receptor 5)
- CYP3A4 (cytochrome P450 family 3 subfamily A member 4)
- DCAF6 (DDB1 and CUL4 associated factor 6)
- DDX43 (DEAD-box helicase 43)
- DIMT1 (DIM1 rRNA methyltransferase and ribosome maturation factor)
- DSTNP2 (DSTN pseudogene 2)
- EDEM1 (ER degradation enhancing alpha-mannosidase like protein 1)
- ELP4 (elongator acetyltransferase complex subunit 4)
- ENDOU (endonuclease, poly(U) specific)
- EXD3 (exonuclease 3'-5' domain containing 3)
- FOSL1 (FOS like 1, AP-1 transcription factor subunit)
- FOXN3 (forkhead box N3)
- FRS2 (fibroblast growth factor receptor substrate 2)
- FZD9 (frizzled class receptor 9)
- GPER1 (G protein-coupled estrogen receptor 1)
- GYS1 (glycogen synthase 1)
- H2BC8 (H2B clustered histone 8)
- HDAC6 (histone deacetylase 6)
- HGF (hepatocyte growth factor)
- HIGD1B (HIG1 hypoxia inducible domain family member 1B)
- HNRNPC (heterogeneous nuclear ribonucleoprotein C)
- HOXD1 (homeobox D1)
- HSPA1L (heat shock protein family A (Hsp70) member 1 like)
- HUS1 (HUS1 checkpoint clamp component)
- IER3IP1 (immediate early response 3 interacting protein 1)
- IFNGR1 (interferon gamma receptor 1)
- IL12A (interleukin 12A)
- IL13RA1 (interleukin 13 receptor subunit alpha 1)
- IL22RA1 (interleukin 22 receptor subunit alpha 1)
- INPP5D (inositol polyphosphate-5-phosphatase D)
- ISG20L2 (interferon stimulated exonuclease gene 20 like 2)
- ITGA7 (integrin subunit alpha 7)
- KAZALD1 (Kazal type serine peptidase inhibitor domain 1)
- KCNJ16 (potassium inwardly rectifying channel subfamily J member 16)
- KDM4A (lysine demethylase 4A)
- KIAA0753 (KIAA0753)
- LAMA2 (laminin subunit alpha 2)
- LILRB3 (leukocyte immunoglobulin like receptor B3)
- LOC145678
- MAB21L1 (mab-21 like 1)
- MLEC (malectin)
- MRPS12 (mitochondrial ribosomal protein S12)
- NR0B1 (nuclear receptor subfamily 0 group B member 1)
- NR0B2 (nuclear receptor subfamily 0 group B member 2)
- NR4A3 (nuclear receptor subfamily 4 group A member 3)
- NRSN2 (neurensin 2)
- NRTN (neurturin)
- NTRK2 (neurotrophic receptor tyrosine kinase 2)
- OTUB1 (OTU deubiquitinase, ubiquitin aldehyde binding 1)
- PDE3B (phosphodiesterase 3B)
- PLPBP (pyridoxal phosphate binding protein)
- POU4F2 (POU class 4 homeobox 2)
- PPFIBP2 (PPFIB scaffold protein 2)
- PTPN21 (protein tyrosine phosphatase non-receptor type 21)
- PTPN22 (protein tyrosine phosphatase non-receptor type 22)
- RANBP9 (RAN binding protein 9)
- ST8SIA3 (ST8 alpha-N-acetyl-neuraminide alpha-2,8-sialyltransferase 3)
- STK10 (serine/threonine kinase 10)
- SYNRG (synergin gamma)
- TAPBPL (TAP binding protein like)
- TCF12 (transcription factor 12)
- TCP10L (t-complex 10 like)
- TM6SF1 (transmembrane 6 superfamily member 1)
- TRAPPC10 (trafficking protein particle complex subunit 10)
- WASHC4 (WASH complex subunit 4)
- YIPF1 (Yip1 domain family member 1)

Down-regulated or lower (188):
ABCG1, ABHD2, ACKR4, ADAM3A, ADCY2, ADH1B, ADH5, ADRA1A, ADRB1, ADSS2, AGBL2, AIMP2, AKT1, ALDOB, ALOX15B, AMOT, AMZ2, ANKRA2, ANXA11, APC, APC2, ARF1, ARHGAP28, ARHGAP29, ARHGAP35,
ARID5B, ARMC9, ASB9, ASF1A, ASPH, ASRGL1, ATF7IP, BATF, BLZF1, BOP1, BRD4, BTC, BUB1, BZW1, C14orf93, C1orf56, CA12, CALML5, CBFA2T2, CCDC93, CCHCR1, CCL18, CCNC, CD82, CDH15,
CDKL1, CDKN2D, CEACAM21, CEP135, CFLAR, CHD3, CHN2, CNIH1, COL8A2, COLGALT2, COPZ2, CORIN, CPS1, CRBN, CREM, CROCC, CRYZL1, CTAG2, CTDSP1, CYLD, DAG1, DCAF8, DCK, DFFB, DLGAP1,
DNPH1, DPP6, DPY19L2P2, DRAM1, DSG2, DSP, DUSP4, DYNLL1, DYNLT1, E2F4, EDDM3B, EDEM3, EGR1, ELAVL4, ELK4, EP400, EPS8L2, ERAL1, ESRRA, ESS2, ETV3, ETV6, EVA1B, EXOC2, EXOC6B,
EXT2, FAM149B1, FAM215A, FAM86C1P, FBXL12, FBXO9, FDFT1, FGA, FLAD1, FOXF1, FRMPD4, GADD45B, GAPDH, GDI2, GFRA2, GGTLC2, GHR, GJB5, GMNN, GNL3L, GPR18, GRN, GTSE1, GYG2, H3C11,
HADHA, HAUS7, HCG4B, HEBP1, HFE, HLA-B, HLA-DRA, HNRNPH2, HPRT1, HROB, IGFBP1, IGFBP2, INSIG1, KLF3-AS1, KLHDC2, KLHL21, LDAH, LPGAT1, MCUR1, MNAT1, NALF2, NAXD, NKAPD1, NOP14-AS1, NOTCH1,
NPEPL1, NUSAP1, OXCT1, PDIA6, PKLR, PLEKHJ1, PLXNA1, PNKP, POLD4, PPP1R14B, RBM48, REEP4, RETREG2, REX1BD, RFX1, RPA1, RPL18, RPN1, RREB1, SDHB, SIKE1, SLC2A6, SLC30A10, SLC35F2, SLC38A6,
SOX11, SPDL1, SPINK2, STIMATE, TCP11L1, TENT4A, TEX41, THAP11, TIMP2, TKFC, URI1, XBP1, YJU2
